Gene set: BRD-K29415052_NVP-BGT226_HA1E_24_h_1.11_um
Species: Homo sapiens
Database: Harmonizome dataset LINCS L1000 CMAP Signatures of Differentially Expressed Genes for Small Molecules
Set type: small molecule perturbation
Association: gene-small molecule associations by differential expression of gene following small molecule perturbation
Measurement: gene expression by L1000 assay

Increased expression (64):
- 1060P11.3
- AKAP17A (A-kinase anchoring protein 17A)
- AKR1C1 (aldo-keto reductase family 1 member C1)
- AKR1C2 (aldo-keto reductase family 1 member C2)
- AMDHD2 (amidohydrolase domain containing 2)
- ARHGEF2 (Rho/Rac guanine nucleotide exchange factor 2)
- ASAP2 (ArfGAP with SH3 domain, ankyrin repeat and PH domain 2)
- ATP9A (ATPase phospholipid transporting 9A)
- AZGP1 (alpha-2-glycoprotein 1, zinc-binding)
- BMP2 (bone morphogenetic protein 2)
- CD55 (CD55 molecule (Cromer blood group))
- CDKN1A (cyclin dependent kinase inhibitor 1A)
- CHAC1 (ChaC glutathione specific gamma-glutamylcyclotransferase 1)
- CHI3L1 (chitinase 3 like 1)
- CXCL13 (C-X-C motif chemokine ligand 13)
- DCLK1 (doublecortin like kinase 1)
- DDIT3 (DNA damage inducible transcript 3)
- DOCK9 (dedicator of cytokinesis 9)
- EEIG1 (estrogen-induced osteoclastogenesis regulator 1)
- EMP1 (epithelial membrane protein 1)
- FOXG1 (forkhead box G1)
- GSN (gelsolin)
- HMGA1 (high mobility group AT-hook 1)
- HMGA2 (high mobility group AT-hook 2)
- HMOX1 (heme oxygenase 1)
- HSD17B2 (hydroxysteroid 17-beta dehydrogenase 2)
- HSPA1A (heat shock protein family A (Hsp70) member 1A)
- HSPA6 (heat shock protein family A (Hsp70) member 6)
- HSPD1 (heat shock protein family D (Hsp60) member 1)
- HSPH1 (heat shock protein family H (Hsp110) member 1)
- IER5 (immediate early response 5)
- IFRD1 (interferon related developmental regulator 1)
- IGF2BP3 (insulin like growth factor 2 mRNA binding protein 3)
- IGHMBP2 (immunoglobulin mu DNA binding protein 2)
- INSR (insulin receptor)
- IRS2 (insulin receptor substrate 2)
- KDSR (3-ketodihydrosphingosine reductase)
- KYNU (kynureninase)
- LAMA3 (laminin subunit alpha 3)
- LAMB3 (laminin subunit beta 3)
- MAST4 (microtubule associated serine/threonine kinase family member 4)
- MGAT4B (alpha-1,3-mannosyl-glycoprotein 4-beta-N-acetylglucosaminyltransferase B)
- MTA1 (metastasis associated 1)
- N4BP2L2 (NEDD4 binding protein 2 like 2)
- NPC1 (NPC intracellular cholesterol transporter 1)
- OLFM1 (olfactomedin 1)
- PAN2 (poly(A) specific ribonuclease subunit PAN2)
- PDE2A (phosphodiesterase 2A)
- PDGFA (platelet derived growth factor subunit A)
- PLPP2 (phospholipid phosphatase 2)
- PPL (periplakin)
- RBM39 (RNA binding motif protein 39)
- SAT1 (spermidine/spermine N1-acetyltransferase 1)
- SLC2A3 (solute carrier family 2 member 3)
- SPRY2 (sprouty RTK signaling antagonist 2)
- SPRY4 (sprouty RTK signaling antagonist 4)
- SPSB3 (splA/ryanodine receptor domain and SOCS box containing 3)
- SQSTM1 (sequestosome 1)
- STAT1 (signal transducer and activator of transcription 1)
- STX1A (syntaxin 1A)
- SWAP70 (switching B cell complex subunit SWAP70)
- TBC1D8 (TBC1 domain family member 8)
- TSC22D1 (TSC22 domain family member 1)
- WASF3 (WASP family member 3)

Decreased expression (142):
- MYCBP (MYC binding protein)
- COL3A1 (collagen type III alpha 1 chain)
- CTSC (cathepsin C)
- IFITM3 (interferon induced transmembrane protein 3)
- JCHAIN (joining chain of multimeric IgA and IgM)
- HILPDA (hypoxia inducible lipid droplet associated)
- PGM1 (phosphoglucomutase 1)
- EFEMP1 (EGF-like fibulin extracellular matrix protein 1)
- MSMO1 (methylsterol monooxygenase 1)
- LOC100505650
- IGL (immunoglobulin lambda locus)
- SLC26A2 (solute carrier family 26 member 2)
- TUBB (tubulin beta class I)
- AK4 (adenylate kinase 4)
- KDELR2 (KDEL endoplasmic reticulum protein retention receptor 2)
- EPHA3 (EPH receptor A3)
- NSF (N-ethylmaleimide sensitive factor, vesicle fusing ATPase)
- PGRMC1 (progesterone receptor membrane component 1)
- NMU (neuromedin U)
- FKBP11 (FKBP prolyl isomerase 11)
- CPE (carboxypeptidase E)
- ID3 (inhibitor of DNA binding 3)
- LGALS3BP (galectin 3 binding protein)
- BASP1 (brain abundant membrane attached signal protein 1)
- TFF3 (trefoil factor 3)
- ATP1B1 (ATPase Na+/K+ transporting subunit beta 1)
- SQLE (squalene epoxidase)
- CLIC3 (CLIC family member 3)
- CCNA2 (cyclin A2)
- PLOD2 (procollagen-lysine,2-oxoglutarate 5-dioxygenase 2)
- SLPI (secretory leukocyte peptidase inhibitor)
- PPIB (peptidylprolyl isomerase B)
- PIK3R1 (phosphoinositide-3-kinase regulatory subunit 1)
- WNT5A (Wnt family member 5A)
- PRPS1 (phosphoribosyl pyrophosphate synthetase 1)
- CKAP4 (cytoskeleton associated protein 4)
- SMYD3 (SET and MYND domain containing 3)
- TUSC3 (tumor suppressor candidate 3)
- PFN2 (profilin 2)
- TMED2 (transmembrane p24 trafficking protein 2)
- BNIP3 (BCL2 interacting protein 3)
- CALD1 (caldesmon 1)
- GALNT2 (polypeptide N-acetylgalactosaminyltransferase 2)
- IFITM2 (interferon induced transmembrane protein 2)
- ANP32A (acidic nuclear phosphoprotein 32 family member A)
- TPM4 (tropomyosin 4)
- PAFAH1B3 (platelet activating factor acetylhydrolase 1b catalytic subunit 3)
- ENO1 (enolase 1)
- ESR1 (estrogen receptor 1)
- COL5A1 (collagen type V alpha 1 chain)
- CSRP1 (cysteine and glycine rich protein 1)
- HOPX (HOP homeobox)
- CDH11 (cadherin 11)
- COL1A1 (collagen type I alpha 1 chain)
- MEIS1 (Meis homeobox 1)
- SDHC (succinate dehydrogenase complex subunit C)
- ADAMTS1 (ADAM metallopeptidase with thrombospondin type 1 motif 1)
- THY1 (Thy-1 cell surface antigen)
- LEF1 (lymphoid enhancer binding factor 1)
- GLIPR1 (GLI pathogenesis related 1)
- DHCR7 (7-dehydrocholesterol reductase)
- CD47 (CD47 molecule)
- NREP (neuronal regeneration related protein)
- FHL1 (four and a half LIM domains 1)
- TMX1 (thioredoxin related transmembrane protein 1)
- SPTSSA (serine palmitoyltransferase small subunit A)
- PPIC (peptidylprolyl isomerase C)
- SLC16A1 (solute carrier family 16 member 1)
- PGK1 (phosphoglycerate kinase 1)
- GSTM3 (glutathione S-transferase mu 3)
- PPP1R3C (protein phosphatase 1 regulatory subunit 3C)
- LAMP1 (lysosome associated membrane protein 1)
- CNN3 (calponin 3)
- EGLN3 (egl-9 family hypoxia inducible factor 3)
- BCHE (butyrylcholinesterase)
- VKORC1 (vitamin K epoxide reductase complex subunit 1)
- THBS1 (thrombospondin 1)
- COL11A1 (collagen type XI alpha 1 chain)
- PHGDH (phosphoglycerate dehydrogenase)
- MEIS2 (Meis homeobox 2)
- FKBP14 (FKBP prolyl isomerase 14)
- KIF20A (kinesin family member 20A)
- PKM (pyruvate kinase M1/2)
- MDK (midkine)
- DCN (decorin)
- SLC16A3 (solute carrier family 16 member 3)
- SSR1 (signal sequence receptor subunit 1)
- KDELR3 (KDEL endoplasmic reticulum protein retention receptor 3)
- COMP (cartilage oligomeric matrix protein)
- IGFBP3 (insulin like growth factor binding protein 3)
- TPM1 (tropomyosin 1)
- PDIA6 (protein disulfide isomerase family A member 6)
- PGAM1 (phosphoglycerate mutase 1)
- RHOB (ras homolog family member B)
- MLEC (malectin)
- IGFBP5 (insulin like growth factor binding protein 5)
- UCHL1 (ubiquitin C-terminal hydrolase L1)
- GJA1 (gap junction protein alpha 1)
- ALCAM (activated leukocyte cell adhesion molecule)
- STMN1 (stathmin 1)
- DHCR24 (24-dehydrocholesterol reductase)
- PYCR1 (pyrroline-5-carboxylate reductase 1)
- GPX3 (glutathione peroxidase 3)
- IFITM1 (interferon induced transmembrane protein 1)
- ACTB (actin beta)
- SRGN (serglycin)
- QPRT (quinolinate phosphoribosyltransferase)
- NNMT (nicotinamide N-methyltransferase)
- GTF2A2 (general transcription factor IIA subunit 2)
- PDIA3 (protein disulfide isomerase family A member 3)
- LRRC17 (leucine rich repeat containing 17)
- MATN2 (matrilin 2)
- PAX8 (paired box 8)
- CEMIP2 (cell migration inducing hyaluronidase 2)
- FAM162A (family with sequence similarity 162 member A)
- LOXL1 (lysyl oxidase like 1)
- MAGED1 (MAGE family member D1)
- GUCY1A1 (guanylate cyclase 1 soluble subunit alpha 1)
- LAMP5 (lysosome associated membrane protein 5)
- PAICS (phosphoribosylaminoimidazole carboxylase and phosphoribosylaminoimidazolesuccinocarboxamide synthase)
- TLE4 (TLE family member 4, transcriptional corepressor)
- GDE1 (glycerophosphodiester phosphodiesterase 1)
- PRDX4 (peroxiredoxin 4)
- P4HA1 (prolyl 4-hydroxylase subunit alpha 1)
- H2BC12L (H2B clustered histone 12 like)
- PLA2G2A (phospholipase A2 group IIA)
- NEFH (neurofilament heavy chain)
- SDC2 (syndecan 2)
- SPARC (secreted protein acidic and cysteine rich)
- LAPTM4B (lysosomal protein transmembrane 4 beta)
- P4HB (prolyl 4-hydroxylase subunit beta)
- OXR1 (oxidation resistance 1)
- FZD2 (frizzled class receptor 2)
- OLFML3 (olfactomedin like 3)
- DEPTOR (DEP domain containing MTOR interacting protein)
- CD24 (CD24 molecule)
- PCP4 (Purkinje cell protein 4)
- LOX (lysyl oxidase)
- COL1A2 (collagen type I alpha 2 chain)
- S100A8 (S100 calcium binding protein A8)
- PALLD (palladin, cytoskeletal associated protein)
- CYP51A1 (cytochrome P450 family 51 subfamily A member 1)
